Organism: Rattus norvegicus
Source: Enrichr library TG GATES 2020
Set type: genes differentially expressed in rat or human cells and tissues after a compound
Resource: https://toxico.nibiohn.go.jp/english/

Genes (348):
Abca8a, Abcb1a, Abcc3, Abhd1, Abhd5, Acaa2, Acad11, Acadvl, Acat1, Acat2, Acmsd, Aco1, Acot1, Acot2, Acot3, Acot4, Acot7, Acot8, Acsf2, Acsl3, Adam22, Adh4, Adh7, Agtrap, Ahctf1,
Aig1, Akr1c12, Akr1c14, Akr7a3, Aldh1a1, Aldh1a7, Aldh1b1, Angptl4, Aopep, Aplnr, Aplp2, Por, Arhgap11a, Asb5, Aspg, Atosa, Atp2b2, Atr, Avpr1a, Awat1, Bbs2, Bcl6b, Bmf, Bub1b, C11h21orf91,
C2h4orf46, Ca5a, Cacna2d3, Cbx1, Cbx5, Cd163, Cdca2, Cdkl2, Cds1, Ceacam1, Cebpz, Cenpe, Cenpf, Cenpn, Cenpq, Chchd10, Chchd6, Chek1, Chic1, Chrna2, Cidea, Cited2, Colq, Cmya5, Coq10a,
Coro2a, Coro7, Cpq, Cpt1a, Cpt1b, Cpt2, Crat, Creb3l3, Crot, Crym, Cstf2, Cyfip2, Cyp2d4, Cyp2j4, Cyp2t1, Cyp4a1, Cyp4a3, Cyp7a1, Dact2, Dctpp1, Ddah1, Ddias, Ddx39a, Decr1, Decr2,
Depdc1, Dhrs4, Dhrs7, Dio1, Dpy19l3, Dscc1, Dusp1, Dut, Dyrk2, Ech1, Eci1, Eeig2, Ehhadh, Emc9, Esco2, Etfdh, Ethe1, Extl1, Ezh2, Fabp4, Fabp5, Fabp7, Fads2, Fasn, Fgr,
Fkbp5, Fmo1, Fmo3, Fn3k, Gale, Gas2l3, Gas6, Gcgr, Gde1, Ghitm, Gimap4, Gins1, Gins4, Gls2, Gnat3, Got1, Gpr108, Gsdmd, Gsta3, Hacl1, Hadha, Hadhb, Hdc, Hectd1, Hes6,
Hibch, Hmgcs1, Hoga1, Hpf1, Hsd17b4, Hsdl2, Hspb1, Htatip2, Hyal3, Hycc2, Hyou1, Icoslg, Id2, Ier2, Ifitm3, Igfbp2, Igfbp4, Impa2, Ipo11, Itga6, Jun, Kif18a, Kif18b, Kif20b, Kif23,
Kifc1, Kntc1, Ldhd, Lepr, Lgals2, Lima1, LOC100911719, LOC100912167, LOC102550824, Lpcat3, Lrp3, Lrp5, Mad2l1, Mapkapk2, Mboat1, Mcm4, Mcm5, Mcm6, Mcrip2, Mdh1, Me1, Melk, Mgat4b, Mgll, Mims2,
Miox, Mki67, Mmd2, Mmgt1, Mms22l, Mpc1, Mpc2, Mrpl50, Msra, Mybl1, Myo5b, Nap1l1, Nat8f4, Nbn, Nceh1, Ndc1, Nim1k, Nnmt, Nrbp2, Nt5e, Nudt16, Oaf, Otub2, Pabpn1, Pank1,
Parpbp, Pbk, Pclaf, Pcsk6, Pde4b, Pdk4, Pdp2, Pex11a, Pex19, Pgrmc2, Pik3c2g, Pklr, Plk1, Plk4, Plpp3, Pnisr, Pole, Rpa2, Ppih, Ppm1k, Ppp1r14a, Praf2, Prim1, Prodh1, Prss32,
Prxl2b, Psip1, Psmb3, Psmd14, Pter, Ptgr1, Ptprf, Qpct, Rab30, Rbbp8, Rbl1, Rbm39, Rcan1, Rdh5, Retsat, Rfc3, Rfc4, Rnaseh2b, Rprm, Rrm1, Rtn4, Rtn4rl2, Saxo6, Sdf2l1, Sectm1b,
Selenop, Serpina6, Sez6, Sgo1, Sik3, Ska3, Slbp, Slc13a4, Slc17a4, Slc22a17, Slc22a5, Slc22a8, Slc25a10, Slc25a12, Slc25a15, Slc25a20, Slc25a23, Slc25a45, Slc27a2, Slc27a5, Slc2a5, Slc37a4, Slc43a1, Slc46a1, Slc46a3,
Slc4a4, Slc6a9, Slco1a6, Smarca2, Smc2, Smim1, Spag5, Sparc, Spc24, Spc25, Sri, St3gal1, Suclg1, Sult2b1, Tardbp, Tcf19, Thrsp, Tifa, Timm10b, Timm21, Timm8a1, Tkfc, Tmed9, Tmem120a, Tmem14c,
Tmem86a, Tnfsf13, Top2a, Tsc22d1, Tstd3, Ttc32, Tuba4a, Tubb4b, Tubb5, Tusc3, Txnrd1, Tyro3, Ube2t, Uhrf1, Vegfb, Vnn1, Vwa8, Yars2, Ywhaq-ps1, Zfp324, Zfp367, Zwilch, Zwint

Gene set: 24hr benziodarone
